Organism: Homo sapiens
Source: Enrichr library LINCS L1000 Chem Pert
Set type: genes differentially expressed after treatment with a drug or compound
Resource: https://clue.io/

Up-regulated or higher (68):
ACSL3, ADAMDEC1, ADGRE5, AKR1C3, ALDOC, C14orf132, CA2, CASP2, CD24, CDKN1C, CEMIP2, CHN2, DDC, DDX3Y, DNMBP, DPEP1, EMX2, ENPP2, EPHB2, FABP1, FABP5, FUCA1, GDF15, GPSM2, H1-2,
H2AC6, H2BC12, H2BC12L, H2BC5, H2BC6, H2BC7, H2BC8, H2BC9, H3C10, HSD11B2, IFI6, IFITM1, IFITM2, ISG15, ITPRID2, JARID2, JUP, KCNJ2, KDM5D, LRP4, LSM5, PCK2, PCNA, PECAM1, PLCB4,
PLIN2, PLK1, PRKACB, RAB11FIP2, RASSF2, RBP1, RNF43, RPS4Y1, SAT1, SCAND1, SLC12A2, SOSTDC1, STOM, TAX1BP1, TGFBR2, TST, UGT2B17, WIF1

Down-regulated or lower (72):
GPX3, PRKCD, DENND2D, ATF5, VLDLR, UGCG, MAFF, SULT1C2, KRT7, ICAM1, SPP1, FOXG1, MAPKAPK5, TBC1D9, HSPB1, ADAMTS1, BHLHE41, NID2, TNFAIP6, SLC75A1, TSPAN8, TM4SF1, THBS2, SERPINE1, COL8A2,
PLAUR, MAP3K5, CASP10, PDGFRL, ALOX5AP, COL10A1, PYCR1, IFRD2, COL11A1, SYNGR3, DNAJC9, SLC1A1, HOXC6, LYZ, NEFL, UAP1, AK2, TAGLN2, FHL2, TRAPPC3, LMCD1, CXCL8, CTTN, TWF2, CCL2,
HS3ST1, LAMB3, ANXA10, RUNX1, SOD2, TFPI2, EPB41L3, ENC1, NRN1, POU2AF1, G0S2, TPM1, GRIA2, INHBA, PSMB8, CXCL5, NME4, PTP4A2, STUB1, PIP, XIST, SEL1L3

Gene list: LJP005 SKBR3 24H-XMD16-144-3.33
